Organism: Homo sapiens
Source: Enrichr library FANTOM6 lncRNA KD DEGs
Set type: genes differentially expressed after knockdown, knockout, mutation or overexpression of the named gene
Resource: https://fantom.gsc.riken.jp/6/

Down-regulated or lower (5):
GNB5, RPL39L, SURF4, EHMT1, PITPNA-AS1

Set: PITPNA-AS1-ASO_G0236618_AD_09-DEGs
